Gene list: CRCGN016_MCF10A.WT.HP_24H:C04
Species: Homo sapiens
Database: Harmonizome dataset Carcinogenome Chemical Perturbation Carcinogenicity Signatures
Description: indirubin 100.0 um perturbation at 24 h in MCF10A.WT.HP (Carcinogenome)
Set type: small molecule perturbation
Association: gene-small molecule perturbation associations by differential expression of gene following small molecule perturbation
Measurement: gene expression by L1000 assay

Increased expression (16):
- TBX2 (T-box transcription factor 2)
- LAGE3 (L antigen family member 3)
- CIAO3 (cytosolic iron-sulfur assembly component 3)
- HMOX1 (heme oxygenase 1)
- IL1B (interleukin 1 beta)
- TIPARP (TCDD inducible poly(ADP-ribose) polymerase)
- SLC10A3 (solute carrier family 10 member 3)
- LPAR3 (lysophosphatidic acid receptor 3)
- TBPL1 (TATA-box binding protein like 1)
- RRS1 (regulator of ribosome synthesis 1)
- CHN1 (chimerin 1)
- PLSCR3 (phospholipid scramblase 3)
- GATA2 (GATA binding protein 2)
- ALG5 (ALG5 dolichyl-phosphate beta-glucosyltransferase)
- WNT5A (Wnt family member 5A)
- FAM3A (FAM3 metabolism regulating signaling molecule A)

Decreased expression (14):
CD320, MSMO1, CLPX, RPA3, CDC20, GADD45B, BASP1, NPDC1, CORO1A, CANT1, MAPKAPK3, KDM3A, ATP6V1D, MRPS2
